Organism: Homo sapiens
Source: Harmonizome dataset Tahoe Therapeutics Tahoe 100M Perturbation Atlas
Set type: drug perturbation
Association: gene-drug perturbation associations by differential expression of gene following drug perturbation
Measurement: gene expression by RNA-seq

Increased expression (100):
FN1, FTH1, VEGFA, IGFBP3, PDE10A, SERPINE1, LDHA, IGFN1, EGR1, ZFP36L1, VCAN, FRMD4A, COL6A3, IQCJ-SCHIP1, EXT1, RNF213, NDRG1, VIM, SQSTM1, TNS3, ANXA2, UBE2E2, EEF2, GRIN2A, C3,
PPP1R15A, HDAC9, PLOD2, KCNMA1, CXCL8, MCL1, NFKBIZ, PRELID2, JUN, ZHX2, PLIN2, LPP, FOSL1, CADM1, SHB, ANKS1B, PDE4D, KLF6, FLNB, SDK1, FOS, LRRFIP1, PSD3, TENM2, RND3,
NFATC2, THBS2, PFKP, TMBIM6, NAV1, CITED2, MYADM, BAG6, FOSB, COL7A1, CCNL1, UBE2O, KRT19, FLOT1, KLF7, ARF4, CEP250, RABGEF1, RLIM, MLPH, PAPPA, EFNA5, ANXA1, VMP1, HILPDA,
DLG1, COL1A2, FAM20C, IFI6, CFB, SAMD9, SRRM2, RFX3, DHRS3, RSRC2, FRMPD4, P4HA1, DDX3X, PFKFB4, WEE1, CLMN, SPOCK1, CTSB, PPFIA4, HIVEP3, SRSF3, YWHAE, ATXN1, PARP14, KMT2C

Decreased expression (100):
CD44, TPT1, DCBLD2, NAMPT, SOD2, RPS2, MT2A, RPS6, RPS24, NAP1L1, SPARC, RPS12, LAMP2, ELL2, RPL37A, SPAG9, WTAP, VCL, MARCKS, RPS3, NAV2, HLA-B, HMGA2, RPS8, RPS23,
CLTC, RHOBTB3, FOXO3, KYNU, NUCKS1, HIF1A, RPL26, JMJD1C, RPL36A, GOLGA4, RPS25, ITGB1, RPL11, STC1, NPM1, MYH9, RPL7, MKI67, RPL12, RPL7A, AHNAK, HIVEP2, RPL9, SMURF2, MORF4L2,
RPL15, HSP90B1, EIF2S3, MSN, POTEF, NIPBL, ATP2B1, IPO7, PHIP, BNIP3, SFTPA2, PNISR, NR3C1, ERBIN, ITGA2, RPL32, RPL31, CBFA2T2, RPLP2, FTL, NT5C2, DUSP5, IFI16, RPL27A, ERO1A,
SPTBN1, TOP2A, LOC112694756, NEDD4L, RPL38, PAWR, TRPC4AP, SLC25A5, TMSB4X, PNRC1, APP, SENP6, CDK13, RPL35, RASA2, CNNM2, PITPNC1, BICC1, RPL5, RPS13, KLF12, ZEB1, GPC6, KMT2E, KTN1

Gene set: Regorafenib_SNU-423
Regorafenib perturbation in SNU-423 cell line (Tahoe Therapeutics)
